LJP005 A375 24H-neratinib-0.37
Homo sapiens, Enrichr library LINCS L1000 Chem Pert

Set type: genes differentially expressed after treatment with a drug or compound
Resource: https://clue.io/

Up-regulated or higher (57):
COG5 PCK2 STC2 MME IL32 SLC7A11 ATP6V1D MTHFD2 CXCL13 DENND2D IFITM1 PTER XPOT HERPUD1 UCHL1 CLEC7A LTF CSTA GFPT1 ITM2A MICAL2 IGFBP3 PCSK6 JCHAIN IGL
TFF3 GZMA TCIM LMO4 DNAJC12 FAR2 NQO1 GRB10 ATF3 XBP1 ARHGEF2 BIRC3 KLF2 NUPR1 PHGDH CXCL2 HMOX1 LY96 PSAT1 PMAIP1 GARS1 ASNS NIBAN1 TSC22D3 PYCR1
ME1 RPL39L SPP1 THBD WARS1 IFI27 MMP1

Down-regulated or lower (26):
NID1, CSGALNACT1, HLA-DPB1, DHCR24, REG3A, TNC, BNIP3, ALDOC, TIMP3, OSBPL10, RGS2, WSB1, TGM2, COL4A2, TLK2, SOX9, SPOCK1, CDH2, GSTM3, PLK2, SRPX, LAMA3, VCAN, EFEMP1, CD200,
H3-3B
